Organism: Homo sapiens
Source: Harmonizome dataset Tahoe Therapeutics Tahoe 100M Perturbation Atlas
Set type: drug perturbation
Association: gene-drug perturbation associations by differential expression of gene following drug perturbation
Measurement: gene expression by RNA-seq

Increased expression (100):
GBE1, HNRNPA2B1, MYH9, HSP90B1, EZR, DSCAM, PRELID2, ENO1, AKAP9, LRBA, ZNF638, ASPH, TXNRD1, HELZ, PCM1, HIVEP2, ZFAND3, SFPQ, SPTAN1, HNRNPU, EIF4G2, HNRNPH1, POTEF, CALR, ITGB1,
SMYD3, ATXN1, PPP1R15A, SRRM2, HNRNPA1, KMT2C, GOLGB1, ARHGEF12, TPM3, EEF2, CSNK1A1, DYNC1H1, HUWE1, PDE4D, PCBP2, ANKRD36, UBR3, EIF4B, MACF1, BNIP3L, ZNF292, BBX, ITGA2, APLP2, HYOU1,
DST, AFF4, OGT, NEBL, KDM4C, MT2A, TMF1, COPA, AFDN, TENM3, VPS13C, VMP1, WDFY3, SPAG9, GIGYF2, PLOD2, UTRN, WNK1, SON, YEATS2, SNRNP70, PRRC2C, DSPP, BLTP1, EXOC6B,
YTHDC1, GFPT1, EIF5, TXNIP, ANKRD12, KTN1, UBR4, BTAF1, TLN1, PPP2R2A, AGAP1, IMMP2L, WWC2, TJP1, NFE2L1, RPL3, YWHAG, CANX, HNRNPC, USP9X, MACROD2, USP34, RSRC2, EEF1A1, PLEC

Decreased expression (100):
- GAPDH (glyceraldehyde-3-phosphate dehydrogenase)
- AHNAK (AHNAK nucleoprotein)
- NDRG1 (N-myc downstream regulated 1)
- PTMA (prothymosin alpha)
- ERRFI1 (ERBB receptor feedback inhibitor 1)
- TPT1 (tumor protein, translationally-controlled 1)
- SERINC5 (serine incorporator 5)
- RPS6 (ribosomal protein S6)
- RPS24 (ribosomal protein S24)
- EGR1 (early growth response 1)
- FAT1 (FAT atypical cadherin 1)
- RPS8 (ribosomal protein S8)
- TPM4 (tropomyosin 4)
- RPS25 (ribosomal protein S25)
- PHLDA1 (pleckstrin homology like domain family A member 1)
- FDPS (farnesyl diphosphate synthase)
- PATJ (PATJ crumbs cell polarity complex component)
- CCND1 (cyclin D1)
- KRT18 (keratin 18)
- RACK1 (receptor for activated C kinase 1)
- SLC25A37 (solute carrier family 25 member 37)
- RPS15 (ribosomal protein S15)
- TMSB10 (thymosin beta 10)
- S100A6 (S100 calcium binding protein A6)
- TMEM123 (transmembrane protein 123)
- ACTG1 (actin gamma 1)
- S100A10 (S100 calcium binding protein A10)
- RPL7A (ribosomal protein L7a)
- HSPD1 (heat shock protein family D (Hsp60) member 1)
- CADPS (calcium dependent secretion activator)
- NFAT5 (nuclear factor of activated T cells 5)
- UBC (ubiquitin C)
- EREG (epiregulin)
- SLC5A3 (solute carrier family 5 member 3)
- GNB1 (G protein subunit beta 1)
- ERO1A (endoplasmic reticulum oxidoreductase 1 alpha)
- ITGB4 (integrin subunit beta 4)
- POLR2A (RNA polymerase II subunit A)
- MEF2A (myocyte enhancer factor 2A)
- LLGL2 (LLGL scribble cell polarity complex component 2)
- GNPDA1 (glucosamine-6-phosphate deaminase 1)
- SCD (stearoyl-CoA desaturase)
- GNAS (GNAS complex locus)
- BACE2 (beta-secretase 2)
- P4HA1 (prolyl 4-hydroxylase subunit alpha 1)
- RPL31 (ribosomal protein L31)
- TUBA1B (tubulin alpha 1b)
- RPL34 (ribosomal protein L34)
- HMGA1 (high mobility group AT-hook 1)
- PGK1 (phosphoglycerate kinase 1)
- RPS13 (ribosomal protein S13)
- NUCKS1 (nuclear casein kinase and cyclin dependent kinase substrate 1)
- VCL (vinculin)
- DLG1 (discs large MAGUK scaffold protein 1)
- RPL11 (ribosomal protein L11)
- PALD1 (phosphatase domain containing paladin 1)
- SNX14 (sorting nexin 14)
- RPS23 (ribosomal protein S23)
- RHOBTB3 (Rho related BTB domain containing 3)
- EPCAM (epithelial cell adhesion molecule)
- GTF2IRD1 (GTF2I repeat domain containing 1)
- RPLP0 (ribosomal protein lateral stalk subunit P0)
- TBC1D22A (TBC1 domain family member 22A)
- RBPJ (recombination signal binding protein for immunoglobulin kappa J region)
- NACA (nascent polypeptide associated complex subunit alpha)
- RPL8 (ribosomal protein L8)
- RPL27A (ribosomal protein L27a)
- RPL38 (ribosomal protein L38)
- RPL35A (ribosomal protein L35a)
- HMGA2 (high mobility group AT-hook 2)
- RPS16 (ribosomal protein S16)
- N4BP2L2 (NEDD4 binding protein 2 like 2)
- SLC2A3 (solute carrier family 2 member 3)
- ZRANB3 (zinc finger RANBP2-type containing 3)
- MTHFD1L (methylenetetrahydrofolate dehydrogenase (NADP+ dependent) 1 like)
- RPL36A (ribosomal protein L36a)
- SLC38A1 (solute carrier family 38 member 1)
- PABPC1 (poly(A) binding protein cytoplasmic 1)
- PHYKPL (5-phosphohydroxy-L-lysine phospho-lyase)
- ARL6IP1 (ARL6 interacting reticulophagy regulator 1)
- RPS10 (ribosomal protein S10)
- FTH1 (ferritin heavy chain 1)
- ATP1B3 (ATPase Na+/K+ transporting subunit beta 3)
- RSL1D1 (ribosomal L1 domain containing 1)
- SCARB1 (scavenger receptor class B member 1)
- RPLP1 (ribosomal protein lateral stalk subunit P1)
- RPL23 (ribosomal protein L23)
- MRPS6 (mitochondrial ribosomal protein S6)
- CACNB4 (calcium voltage-gated channel auxiliary subunit beta 4)
- ADD1 (adducin 1)
- RPS5 (ribosomal protein S5)
- RPL13A (ribosomal protein L13a)
- DCBLD2 (discoidin, CUB and LCCL domain containing 2)
- DHRSX (dehydrogenase/reductase X-linked)
- ANKRD17 (ankyrin repeat domain 17)
- CRK (CRK proto-oncogene, adaptor protein)
- MGAT5 (alpha-1,6-mannosylglycoprotein 6-beta-N-acetylglucosaminyltransferase)
- ATRX (ATRX chromatin remodeler)
- LRRC23 (leucine rich repeat containing 23)
- SLC25A36 (solute carrier family 25 member 36)

Gene set: Fusidic acid_HCT15
Fusidic acid perturbation in HCT15 cell line (Tahoe Therapeutics)
